# IGBP1

Organism: Homo sapiens
Source: CM4AI KOLF21J CRISPRi Gene Perturbation Atlas, Harmonizome

Up-regulated genes (345):
PDF, CATSPER4, RNF212B, CDH15, PIN1, HTRA2, RABGGTA, ALDH1A2, ACP2, C11orf52, GLIPR1, G6PC3, TAC1, ERICH2, MAP6, RPL7, PACS1, SH3RF3, WDR87, ANKS4B, LIPT2, HTR1F, CCDC106, NRL, GIMAP4,
ABCA10, BAK1, LANCL3, PRDX1, RACK1, PM20D1, EPAS1, GRAPL, DBP, SMIM1, S1PR1, FAM78A, POPDC2, PPM1D, NCAN, KLF15, REEP2, VWC2, ARL14EPL, OXTR, PLB1, GDF15, PHKB, FBXO2, HYAL1,
BTN2A1, SLC46A1, IL1RAPL2, NOS2, LRRC75B, FITM2, MIEF2, HSPA4L, TRMT9B, UCK2, RO60, PARM1, IBTK, ASGR1, ZNF773, ABHD12B, OCM, BRME1, FAHD2A, CAPN11, CDC20B, BHLHE41, PLEKHB1, LIAS, PXMP2,
TEX22, RDM1, SEC31B, ASTE1, ITGA11, AIP, INHBE, CCDC110, TPI1, RPUSD1, NR2C1, PLD6, NAT1, SLC26A3, ITGB4, APBB1IP, RIPPLY3, RGN, MEI4, NPSR1, ZC3H11A, NAIF1, CACNG5, MYL6, CAMK2B,
C12orf60, CFAP410, BEND5, FILIP1, MEI1, WDR72, RNF17, FOXP2, DEPDC7, SUSD5, ZNF547, PGBD4, LACTBL1, FZD8, PRDM11, TOR4A, PLAC1, ACOT1, NRF1, RNF113A, PIP, SPARCL1, IL17RE, ACOX2, COPZ1,
USP49, MARCHF11, LRRTM2, LHFPL5, NPPC, KLHL21, F13A1, DNAJC21, APPBP2, SHLD3, ZFAT, OPTC, LIPT1, RPL10, NOD1, ATP12A, DOCK5, DUSP2, ELL, FOXH1, MYCT1, NANOS1, NDRG2, ATOSB, CWC15,
PBXIP1, IL20RB, SPATA45, NRIP3, HEMK2, KIZ, PXDNL, TMED6, RASL11B, AGAP9, CYP7B1, SPOCD1, NANP, DUSP8, MTTP, SHISAL1, ZFYVE19, CORIN, TXNL4A, TMEM169, PARS2, TMEM198, GCNA, NMRAL1, SLC43A2,
IZUMO3, RDH10, SLC6A11, BMP2K, PIGO, COX4I1, ADCYAP1R1, PON3, RAB3IL1, PWWP3B, SMN2, ZNF449, HGH1, TMEM130, CNTNAP5, NLRP12, PTTG1, PZP, RNF214, RAD21L1, BTNL2, MYH2, VWA5B1, TMOD1, RPL10A,
DTX1, RHD, KDELR3, ZNF382, SLC25A42, MRPS9, FAM133A, GLRA3, PLP2, MFSD11, CHRNE, FAM162B, C1orf167, WDR54, PCP4, IGSF10, SPACDR, GALNTL6, RASGRP3, MTARC1, PSMB2, EML1, RRAS2, MSS51, KLHL6,
CCDC88B, MYO3B, TSC22D4, UMODL1, ADCK5, MPV17, HSD17B7, F8A1, SLC35G1, CAPS, GPNMB, APCDD1, VCX3A, PTRHD1, C19orf44, SPINT4, DOLK, MFNG, CHIT1, SLX1A, EMILIN2, CYP2F1, KICS2, CASS4, ZNF783,
GAS1, CIMIP5, PCDHGA10, CD27, DPF3, NUP133, PMFBP1, GNLY, KLF11, CCDC78, NPRL2, SYTL2, BRINP3, ZNF610, GPR87, C1orf141, LGR5, GPER1, GMCL1, MRPL2, IFI30, KBTBD11, FIGNL2, C19orf38, VAMP7,
ACOT6, TLL2, BDNF, LRRC37A, H4C9, HBQ1, PLD1, MAP1A, EMX1, TUBA4B, TMEM17, VCF2, TLR3, GOLGA6A, ALAD, RTL4, VRK2, CACNA1I, IL15RA, SQSTM1, LYG2, ENDOD1, TMEM54, CIMAP2, COQ3,
THEMIS2, JUND, KCTD4, ASB6, HAUS6, SLFN12, HPGD, GLDN, PATL2, H2BC12, RHPN1, CHN1, SH2D4B, ODAD4, SLC25A48, TP63, ALDH1A3, RTL10, SKP1, NLRX1, UCP2, PSMB4, UAP1L1, TAF1D, KCNG2,
PHKG1, PLIN4, SIT1, TACC2, FOXJ2, SERTM1, SMAD6, ABCG2, OAS2, CLDN18, ABCA7, ZNF491, NBPF15, B9D2, CFAP73, KCNAB3, TRPC5, HAPLN1, CHCHD4, SLC9C2
